Organism: Homo sapiens
Source: Harmonizome dataset LINCS L1000 CMAP Signatures of Differentially Expressed Genes for Small Molecules
Set type: small molecule perturbation
Association: gene-small molecule associations by differential expression of gene following small molecule perturbation
Measurement: gene expression by L1000 assay

Increased expression (87):
- PPP1R12B (protein phosphatase 1 regulatory subunit 12B)
- HLA-DQA1 (major histocompatibility complex, class II, DQ alpha 1)
- HSPA1A (heat shock protein family A (Hsp70) member 1A)
- SLC15A2 (solute carrier family 15 member 2)
- SHB (SH2 domain containing adaptor protein B)
- TSPAN13 (tetraspanin 13)
- DEFA4 (defensin alpha 4)
- HSPA6 (heat shock protein family A (Hsp70) member 6)
- RNASE1 (ribonuclease A family member 1, pancreatic)
- 1060P11.3
- KCTD12 (potassium channel tetramerization domain containing 12)
- RAPGEF5 (Rap guanine nucleotide exchange factor 5)
- TSPAN7 (tetraspanin 7)
- HLA-DQB1 (major histocompatibility complex, class II, DQ beta 1)
- CSTA (cystatin A)
- MSMB (microseminoprotein beta)
- BEX4 (brain expressed X-linked 4)
- PRDX6 (peroxiredoxin 6)
- SPTLC2 (serine palmitoyltransferase long chain base subunit 2)
- HMGCS1 (3-hydroxy-3-methylglutaryl-CoA synthase 1)
- RGCC (regulator of cell cycle)
- CLU (clusterin)
- GUSBP3 (GUSB pseudogene 3)
- SCG2 (secretogranin II)
- GLUL (glutamate-ammonia ligase)
- DPT (dermatopontin)
- SAT1 (spermidine/spermine N1-acetyltransferase 1)
- CHI3L1 (chitinase 3 like 1)
- ITM2A (integral membrane protein 2A)
- GSTA1 (glutathione S-transferase alpha 1)
- CXADR (CXADR cell adhesion molecule)
- CPM (carboxypeptidase M)
- S100A8 (S100 calcium binding protein A8)
- SST (somatostatin)
- HSD17B6 (hydroxysteroid 17-beta dehydrogenase 6)
- MARCHF6 (membrane associated ring-CH-type finger 6)
- SCGB1D2 (secretoglobin family 1D member 2)
- PTN (pleiotrophin)
- RAB11FIP1 (RAB11 family interacting protein 1)
- CA1 (carbonic anhydrase 1)
- HMOX1 (heme oxygenase 1)
- BCAT1 (branched chain amino acid transaminase 1)
- KLHL24 (kelch like family member 24)
- ADIRF (adipogenesis regulatory factor)
- C3 (complement C3)
- CRABP1 (cellular retinoic acid binding protein 1)
- LYZ (lysozyme)
- CA2 (carbonic anhydrase 2)
- SPARCL1 (SPARC like 1)
- MBNL2 (muscleblind like splicing regulator 2)
- OSBPL1A (oxysterol binding protein like 1A)
- CALM3 (calmodulin 3)
- TBPL1 (TATA-box binding protein like 1)
- IGFBP2 (insulin like growth factor binding protein 2)
- CAMP (cathelicidin antimicrobial peptide)
- RTN2 (reticulon 2)
- KCNJ2 (potassium inwardly rectifying channel subfamily J member 2)
- LGALS4 (galectin 4)
- MPO (myeloperoxidase)
- NFIL3 (nuclear factor, interleukin 3 regulated)
- AKR1C3 (aldo-keto reductase family 1 member C3)
- A2M (alpha-2-macroglobulin)
- SCD (stearoyl-CoA desaturase)
- MLLT11 (MLLT11 transcription factor 7 cofactor)
- INSIG1 (insulin induced gene 1)
- CD74 (CD74 molecule)
- S100A9 (S100 calcium binding protein A9)
- BCL6 (BCL6 transcription repressor)
- CFD (complement factor D)
- S100A10 (S100 calcium binding protein A10)
- TXNIP (thioredoxin interacting protein)
- COL3A1 (collagen type III alpha 1 chain)
- FGFR3 (fibroblast growth factor receptor 3)
- MAOB (monoamine oxidase B)
- FXYD6 (FXYD domain containing ion transport regulator 6)
- IFI27 (interferon alpha inducible protein 27)
- HSPB8 (heat shock protein family B (small) member 8)
- NDRG1 (N-myc downstream regulated 1)
- APOD (apolipoprotein D)
- FHL1 (four and a half LIM domains 1)
- ITGAM (integrin subunit alpha M)
- CPE (carboxypeptidase E)
- XIST (X inactive specific transcript)
- CEACAM8 (CEA cell adhesion molecule 8)
- ACSL3 (acyl-CoA synthetase long chain family member 3)
- ATF3 (activating transcription factor 3)
- ADA2 (adenosine deaminase 2)

Decreased expression (88):
- TRAK2 (trafficking kinesin protein 2)
- LACTB2 (lactamase beta 2)
- CSE1L (chromosome segregation 1 like)
- SPR (sepiapterin reductase)
- FOSL1 (FOS like 1, AP-1 transcription factor subunit)
- ATF5 (activating transcription factor 5)
- TASOR (transcription activation suppressor)
- ASCC3 (activating signal cointegrator 1 complex subunit 3)
- BHLHE40 (basic helix-loop-helix family member e40)
- CENPA (centromere protein A)
- JADE2 (jade family PHD finger 2)
- KIF18B (kinesin family member 18B)
- PHLDA1 (pleckstrin homology like domain family A member 1)
- KIF2C (kinesin family member 2C)
- NT5DC2 (5'-nucleotidase domain containing 2)
- PDS5A (PDS5 cohesin associated factor A)
- STXBP1 (syntaxin binding protein 1)
- NBN (nibrin)
- PRSS2 (serine protease 2)
- FZD7 (frizzled class receptor 7)
- TM4SF1 (transmembrane 4 L six family member 1)
- GRB10 (growth factor receptor bound protein 10)
- DLGAP5 (DLG associated protein 5)
- TCN1 (transcobalamin 1)
- CHMP6 (charged multivesicular body protein 6)
- IGHM (immunoglobulin heavy constant mu)
- NFKBIA (NFKB inhibitor alpha)
- TFPI2 (tissue factor pathway inhibitor 2)
- ATP6V0E2 (ATPase H+ transporting V0 subunit e2)
- EPN2 (epsin 2)
- BST2 (bone marrow stromal cell antigen 2)
- FAM3C (FAM3 metabolism regulating signaling molecule C)
- SEPTIN8 (septin 8)
- CDC25B (cell division cycle 25B)
- EMP3 (epithelial membrane protein 3 (MAM blood group))
- DAPK1 (death associated protein kinase 1)
- CEP55 (centrosomal protein 55)
- PON2 (paraoxonase 2)
- PDXK (pyridoxal kinase)
- CCNA2 (cyclin A2)
- LMNB2 (lamin B2)
- PLK1 (polo like kinase 1)
- POLE2 (DNA polymerase epsilon 2, accessory subunit)
- HOXC10 (homeobox C10)
- POP4 (POP4 ribonuclease P/MRP subunit)
- HOXC6 (homeobox C6)
- CDKN1B (cyclin dependent kinase inhibitor 1B)
- TGFBR2 (transforming growth factor beta receptor 2)
- KRT7 (keratin 7)
- HPGD (15-hydroxyprostaglandin dehydrogenase)
- AOPEP (aminopeptidase O (putative))
- IGHD (immunoglobulin heavy constant delta)
- GOLGA8A (golgin A8 family member A)
- ADGRG6 (adhesion G protein-coupled receptor G6)
- NAV2 (neuron navigator 2)
- IGLV2-23 (immunoglobulin lambda variable 2-23)
- NUP62 (nucleoporin 62)
- AURKA (aurora kinase A)
- PAX8 (paired box 8)
- TOP2A (DNA topoisomerase II alpha)
- ASXL2 (ASXL transcriptional regulator 2)
- AK1 (adenylate kinase 1)
- S100A2 (S100 calcium binding protein A2)
- RASA1 (RAS p21 protein activator 1)
- DNAJA1 (DnaJ heat shock protein family (Hsp40) member A1)
- BAZ1A (bromodomain adjacent to zinc finger domain 1A)
- ERBB2 (erb-b2 receptor tyrosine kinase 2)
- SPDL1 (spindle apparatus coiled-coil protein 1)
- ID1 (inhibitor of DNA binding 1)
- UPK1B (uroplakin 1B)
- MET (MET proto-oncogene, receptor tyrosine kinase)
- CDKN2A (cyclin dependent kinase inhibitor 2A)
- BRCA1 (BRCA1 DNA repair associated)
- MMP7 (matrix metallopeptidase 7)
- GOLGA8B (golgin A8 family member B)
- AURKB (aurora kinase B)
- GLS (glutaminase)
- ZMIZ1 (zinc finger MIZ-type containing 1)
- LAMC2 (laminin subunit gamma 2)
- DDX3Y (DEAD-box helicase 3 Y-linked)
- PIK3CD (phosphatidylinositol-4,5-bisphosphate 3-kinase catalytic subunit delta)
- SLPI (secretory leukocyte peptidase inhibitor)
- CCND1 (cyclin D1)
- RAB31 (RAB31, member RAS oncogene family)
- TLCD3A (TLC domain containing 3A)
- CCNF (cyclin F)
- GRB14 (growth factor receptor bound protein 14)
- PRKCA (protein kinase C alpha)

Gene list: BRD-A20697603_598226_HA1E_6.0_h_10.0_um
